Gene set: Sinomenine_SNU-423
Species: Homo sapiens
Database: Harmonizome dataset Tahoe Therapeutics Tahoe 100M Perturbation Atlas
Description: Sinomenine perturbation in SNU-423 cell line (Tahoe Therapeutics)
Set type: drug perturbation
Association: gene-drug perturbation associations by differential expression of gene following drug perturbation
Measurement: gene expression by RNA-seq

Increased expression (100):
KCNMA1, TRIO, HDAC9, SOD2, HIVEP2, NAV2, FNIP1, ZSWIM6, INTS6, AKAP12, GBE1, IGFN1, AHNAK, LAMC1, MAGI2, NEDD4L, SQSTM1, ATXN1, ERRFI1, SPTBN1, FBXL7, ASPH, PCBP3, DUSP10, FMNL2,
ITGA2, PRELID2, ABL2, CPEB4, RBMS3, SOX9, PDE10A, HMGA2, MBNL2, VMP1, ETS1, MYH9, DST, EEF1A1, MYOF, SIPA1L1, FRMPD4, TBC1D8, RPL4, PPFIBP1, VCL, ABTB2, RPS6KA2, HUWE1, CLTC,
SMYD3, PDLIM5, AFF3, WWTR1, PPP1R15A, RND3, GFPT2, ELL2, DSCAM, BRD2, GOLGB1, MACF1, EGFR, ZBTB38, NPM1, EFNA5, KYNU, SDK1, SPTAN1, HSPA8, ARFGEF3, HERC4, TLE4, COL5A1, HSPA5,
GPC6, DYNC1H1, CRIM1, ZMIZ1, USP53, BACE2, ASAP1, KAT6B, SLC41A2, TMEM132D, SNX14, FNIP2, HLA-E, UBAP2, PHF3, COL6A3, PRKCE, EXOC4, TNFAIP3, ZNF608, KDM3A, NRIP1, CD109, FER, RALGAPA2

Decreased expression (100):
VIM, SPARC, IGFBP3, FTH1, MARCKS, HLA-B, TMSB10, NAMPT, FN1, FTL, RPS6, PTMA, UGCG, NDRG1, VEGFA, SERPINE1, ZMYND8, TPM4, EGR1, RPL35A, SCD, RPL23, PABPC1, PAPPA, C3,
B2M, ITGB1, SLC38A1, HLA-A, MT2A, RTN4, RPS19, ABCA1, IFITM3, P4HB, BASP1, VCAN, RBPJ, GNAS, GLIS3, IFI6, RPLP2, HMGA1, RPLP1, CTSD, ADM, EXT1, BTG1, PGK1, IFITM1,
EDIL3, IER3, ACTG1, KPNB1, RPS23, COL1A1, FRMD4A, COL1A2, EIF1, S100A9, RPL36A, RNF213, TGFBI, PCBP2, ARPC2, WSB1, CLMP, ATRX, RPL37A, PTPN12, RPS21, RPS14, TPT1, ARF4, RAI14,
PDIA3, RPS8, POTEF, CCNL1, LOC112694756, RPL36, ATP13A3, P4HA2, IL6, ZFP36L1, ISG15, TAPBP, TMEM41B, RPS24, SOX5, KRT19, ASTN2, KHDRBS1, RPL31, EEF2, RPS13, CADM1, YWHAZ, POLR2A, IER2
